# PD-98059

Organism: Homo sapiens
Source: Enrichr library LINCS L1000 Chem Pert Consensus Sigs
Set type: genes differentially expressed after treatment with a drug or compound
Resource: https://maayanlab.cloud/sigcom-lincs/#/Download

Up-regulated or higher (249):
ADD1, NFATC3, CPT1A, SLC6A8, IQCK, GPX4, NUP107, TNPO3, CD14, ACTG2, NDC80, C2CD5, PTPRZ1, RNASE3, SLC26A2, EFEMP1, CLN3, CNOT4, LIMK2, GATA3, ETNPPL, SPR, DAG1, KIF11, ACKR3,
CCNB1, MAOB, EFHD1, IFI6, PRKAR2B, REEP1, CYBB, TMT1A, KIF20A, VWF, LANCL1, TPX2, HMGN3, FTO, EBP, CYC1, SPAG5, NCAPG2, GPRC5B, GPSM2, MATN2, COQ8A, ASPM, UBE2C, CENPE,
NARF, ITM2B, GLUL, TACC3, DEFB1, CADM1, CRYAB, HERC5, CDKN2C, ZBTB16, KIF15, PLK1, CRELD2, DHCR24, CEBPA, STARD7, TUBB2B, SLCO2B1, LPL, ISG15, ID4, CENPF, IFIT2, CYFIP2, CDCA3,
RNASEH2A, RAB8A, ANKS1A, DLGAP5, AKAP7, HILPDA, ATAD2, KHDRBS3, ALDH6A1, IFIT3, LAPTM5, CDCA8, AQP1, AMACR, SYNPO, TLR4, RBBP4, KRT14, KIF18A, SORBS1, RAB4A, OLFML2B, PIK3C2B, ST6GAL1, HELLS,
MARCKS, ACTA2, AUTS2, TROAP, SAXO6, ZNF423, KIF2C, ASF1B, PLEKHJ1, PPP1R1A, SPC25, GRK2, CDKN1B, BIRC5, HMMR, RFC5, IQGAP2, PURA, TAGLN, PEBP1, TECR, GPI, JADE2, CASP2, CTSG,
ADGRA3, SCAND1, TNFSF10, SNRNP25, ALOX5, CCNA2, IFI44L, GPM6B, IMPA2, ADAR, PSMB8, HMGB3, LIG1, ERBB2, CX3CR1, ZNF395, ADA2, NPIPB3, EXOSC10, HIRIP3, NUSAP1, GATM, HJURP, KIF23, RAD54B,
TOP2A, KIF1B, DNAJB1, B4GAT1, SELENOP, IDH2, DEPP1, ACO2, IL17RB, ADD3, GTSE1, FAM107A, NCOA1, NAP1L4, CKAP2, FGFR3, GNA11, SORBS3, F13A1, STOM, ZNF512B, OAS1, TNS3, ZNF652, LTBP1,
CHEK1, NAT1, MYLK, SIRT3, RSAD2, DLD, GOLPH3L, GFAP, AZU1, RACGAP1, CLU, OSBPL11, IL17RA, XPO1, GLRX5, AURKB, CCNF, FXYD1, PLTP, MECOM, VPS72, TTK, PBLD, OIP5, SLC26A3,
TARP, MXRA7, GJA1, CFD, KIF14, SHCBP1, DNAJA3, CKB, EPHX1, TKTL1, GINS1, BUB1, E2F8, JUP, PBK, BLM, SEMA6A, ELANE, SEPHS1, BRCA1, NDUFA5, ATP1A2, KIFC1, PALB2, LRRN3,
NDRG3, PSRC1, FABP5, MAF, ACACB, ERBB4, GGH, IFIT1, AK4, ARHGEF6, QPRT, MCM10, GINS4, HSPA2, ARL6IP1, SPDL1, CA2, CS, IFI27, ELN, TDP2, SRGN, MAFB, FAM110B

Down-regulated or lower (247):
ACSL5, ACVR1, ADAM9, ADAMTS1, ADGRG2, ADORA2B, AGA, AGR2, AHR, AIM2, AKAP12, ALCAM, ALDH1A3, ALG13, AMIGO2, ANXA1, AREG, ARG2, ARHGEF2, ASNS, ASPH, ASS1, ATF3, ATP2B1, ATP8A1,
AXL, BASP1, BCL2A1, BDNF, BTG3, C4BPA, CASP4, CCL20, CCN1, CCN2, CD52, CD55, CD9, CDC42EP3, CDCP1, CDKN1A, CDS1, CEMIP, CEMIP2, CEP170, CHAC1, CHIC2, CHST2, CLDN4, COL6A3,
COPS7A, CORO1C, COTL1, CRABP2, CTH, CXCL8, CYP1B1, DDIT4, DEPTOR, DKK1, DPP4, DRAM1, DUSP1, DUSP14, DUSP2, DUSP4, DUSP5, DUSP6, ECM1, EFHD2, EGR1, EGR2, EGR3, EIF4EBP1, ELK3,
EMP1, ENC1, EPHA2, EPS8, ETS2, ETV5, EXT1, FHL2, FJX1, FOS, FOSB, FOSL1, FXYD5, GADD45A, GDF15, GEM, GLRX, GNA14, GNG12, GPRC5A, GRB10, GREM1, GSAP, HBEGF, HERPUD1,
HK2, HMGA1, HMOX1, HOPX, HOXB2, ICAM1, IER2, IER3, IER5, IFI16, IGFBP6, IL27RA, IL6, IL6ST, INHBA, INPP1, INPP5F, ISG20, JUN, KCNN4, KDM6B, KLF10, KLK6, KRT18, LAMB3,
LEF1, LIF, LPXN, LXN, LY96, MAFF, MCL1, MDK, MET, MGLL, MLPH, MMP1, MMP7, MOCOS, MOXD1, MTHFD2, MYC, MYOF, NECAP1, NELL2, NOP10, NR4A2, NT5E, NUP58, OSBPL10,
OSMR, P2RX5, P4HTM, PCK2, PCSK1, PDGFRA, PDLIM4, PELO, PERP, PFDN2, PHLDA1, PHLDA2, PITPNC1, PLAT, PLAUR, PLCB1, PLK2, PLK3, PLSCR3, PMAIP1, PPP1R15A, PTPRE, PTPRG, PTX3, QPCT,
RAB3B, RAB7A, RAD23B, REXO2, RGS10, RGS16, RGS2, RGS4, RND3, ROBO1, RPS6KA2, RSL24D1, SCG5, SERPINA1, SERPINB1, SERPINE2, SEZ6L2, SFRP1, SH2B3, SHMT2, SIK1, SLC19A2, SLC1A1, SLC20A1, SLC7A11,
SMURF2, SNAP25, SPRED2, SPRY1, SPRY2, SPRY4, ST3GAL5, STC1, STEAP1, STK17A, STX1A, TACSTD2, TCIM, TEX10, TFF1, TFF3, TFPI2, TGFA, TGFBI, TIGAR, TIPARP, TM4SF1, TMEM158, TMEM243, TMPRSS2,
TNC, TNFAIP3, TNFRSF10B, TNFRSF11B, TNFRSF12A, TNFRSF21, TOX3, TPBG, TRIB1, TRIB2, TRIB3, TSC22D1, TSPAN5, TSPAN8, TVP23B, TXN, TXNRD1, UPP1, VEGFA, ZBTB11, ZFP36L1, ZMAT3
